Organism: Rattus norvegicus
Source: Enrichr library DrugMatrix
Set type: genes differentially expressed in rat or human cells and tissues after a compound
Resource: https://ntp.niehs.nih.gov/drugmatrix/

Up-regulated or higher (293):
Abhd18 Acads Acox1 Acsl1 Acta2 Actn2 Adprhl1 Adprs Aldh6a1 Ankmy2 Anp32e Aoc3 Apoe Aqp7 Arl8b Atp5f1d Atp5mc3 Atp6v1c1 Bag3 Baiap2 Bcas2 Bcr Bfar Btf3 Bud31
Bzw1 C10h17orf58 C13h1orf115 C1h11orf58 Camk2g Canx Ccdc47 Ccl2 Ccl6 Ccn2 Cd14 Cd36 Cd53 Cd63 Cdc42 Ciapin1 Cib1 Cidea Cipc Clic2 Clic5 Clpx Cnppd1 Cops4 Cox5a
Cox6a2 Cpt1a Cpt1b Creg1 Cryab Csrp3 Ctsd Ctsf Cxxc5 Dcn Decr1 Dlc1 Dnajc8 Dusp7 Echs1 Eif2s1 Eif3g Eif4ebp1 Eif5 Emc3 Entrep1 Etf1 Fam162a Fam174a Fbxo9
Fcgrt Fdft1 Fgf1 Fgl2 Fhl1 Fth1 G0s2 Gabarap Gadd45a Gda Get4 Gja1 Glod5 Glul Got2 Gpc1 Gpihbp1 Gpnmb Grpel1 Gstp1 Habp4 Hadhb Hbp1 Herpud1 Higd2a
Hmga2 Hmgn1 Hmgn3 Hmox1 Hprt1 Hspa5 Hspa8 Hspb7 Hspb8 Id3 Idh3g Igfbp6 Inhbe Itga7 Itm2c Ivd Ivns1abp Kank1 Kansl2 Kat2b Kcnj8 Klc1 Klhl41 Kti12 Lamtor2
Ldb3 Lgals3 Lmcd1 Lmod2 LOC100910973 LOC494529 Lrg1 Lrp1 Lrrfip1 Lsp1 Lyz2 Lzts2 Maf1 Mfge8 Mgst1 Mrfap1 Mrpl28 Mrpl43 Mustn1 Mylk3 Myot Mypn Ndufb11 Ndufs7 Nedd4
Nfib Nit1 Nnt Nol3 Nop53 Nploc4 Npm1 Nsmaf Nsun2 Nudt7 Olig1 Osbpl9 Pacsin3 Palm2akap2 Parm1 Pbld1 Pde4b Pdk1 Pdk4 Pdlim3 Pdlim5 Pdp1 Pecr Penk Pfdn5
Pkig Pkp2 Plac8 Plk2 Pln Pnpla2 Pnrc2 Popdc2 Ppm1a Ppm1b Ppp1ca Ppp2ca Ppp2cb Prdx2 Psma1 Psma5 Psma6 Psmc2 Psmc5 Psmd11 Psmd2 Psmd3 Psmd4 Ptgfr Ptgr1
Ptp4a3 Pxmp2 Rab11a Rab11b Rab11fip5 Rab29 Rack1 Rad23b Rbm10 Rbm8a Rexo2 Rgs5 Rhoa Rnase4 Rnf10 Rnf114 Rnpep Rpl12 Rpl39 Rpl6 Rpp14 Rps11 Rps15 Rps20 Rrad
Rraga RT1-Da S100a16 S100a4 Sdhb Selenop Serpina3n Serping1 Sf3b2 Slc25a20 Slc25a4 Slc40a1 Slc4a1ap Slpi Snx33 Sod1 Sorbs2 Sparcl1 Spcs3 Stat3 Stmp1 Suclg1 Dst Sumo3 Tacr1
Tagln Tcea3 Tceal9 Tcp11l2 Thada Thap3 Tjp1 Tmed10 Tmem147 Tmem222 Tmem50a Tmod1 Tmt1a Tnfrsf12a Tnip1 Tor1aip1 Tprg1l Trim28 Trir Tsc22d1 Tsen34 Ttc1 Txnip Tyrobp Uba2
Ube2b Ubl3 Ubqln1 Ucp2 Use1 Usp14 Usp28 Vamp5 Vps25 Wbp2 Wdr45 Xirp1 Ybx1 Ybx3 Ypel3 Zdhhc4 Zfp36l1 Zfp541

Down-regulated or lower (307):
Kiaa1191, Tcf4, Gfm1, Wbp1l, Zeb1, Coa5, Mrps5, Uqcrh, Cox7b, Igfbp5, Col14a1, Ibsp, Memo1, Rapgef5, Immt, Tfrc, Retsat, Chst10, Acta1, Arhgap21, Tmem38a, Lrpprc, Col4a1, Sptbn1, Tmem256,
Rcan2, Unc119, Ndufs2, Ndrg4, Cox10, Aadat, Spop, Ldhal1, Etnk1, Pgk1, Dennd5a, Wls, Hk1, Atp5po, Chordc1, LOC120102456, Hopx, Ppp1r14c, Pabir1, Rps6, Zfand6, LOC690109, Nap1l4, Gclc, Atp5f1c,
Tnfsf12, Plcg1, Pccb, Smad5, Efnb3, Mdh2, Atf3, Vim, Ankrd10, Col6a3, Gpsm1, Ltbp4, Banf1, Eln, Ccdc141, Mrps35, RGD1565889, Hip1, Mtfp1, Gbe1, Timm13, Eef2, Fhl2, Rangrf, Spink8,
Mrpl41, Kdelr2, Tns1, Fbxw5, Ndufb10, Pdlim4, Mrpl45, Ppp1r3c, Snrnp27, Mgat3, Card19, Atp1b1, Rnf128, Araf, Cdv3l1, Rabl6, Alas1, Mrpl42, Tie1, Hspb6, RGD1561117, Dusp3, Enc1, Rpl23, Apln,
Hadh, Lage3, Pts, Ehd2, Timm10, Snrpb, Prph, Calm2, Ngdn, Mpst, Fh, Idh3a, Macrod1, Plpp7, Nr0b2, Oxa1l, Col6a1, Ppif, Tagln2, Nlgn2, Hacd1, Micos10, Slc3a1, Nrep, Hcfc1r1,
Abra, Col4a5, Ankrd9, Chchd3, Pck1, Mims1, RT1-DMb, Gpx3, Sod2, Rps8, Mcrip2, Sdcbp, Prkar2a, Apoo, Sh3bgr, Pcolce, Ndufa10l1, Rpl10, Ugp2, Depp1, Atp5f1a, Folr1, Schip1, Tubb4b, Fam111a,
Vdac3, Inpp5a, Tmem50b, Tuba1b, Timm21, Pmm2, Slc2a4, Rab3a, Cavin3, Pdia3, Rpsa, Pah, Vegfa, Anpep, Mrps30, Pacc1, Cd74, Hspe1, Plec, Tob2, Sypl1, C20h6orf136, Cops6, Ehd4, Dlat,
Akt2, Pcsk6, Ndufb8, Pgam1, Mpc1, Nexn, Trak1, Kgd4, Tnni3k, Trim63, Snx3, Fxyd2, Tpt1, Pitpnb, Fuom, Vegfb, Kmt5a, Sparc, Fblim1, Nr2f6, Nid2, Slc12a7, Cdc5l, Dmac2, Mgp,
Pcca, Ndufa3, Myl3, Miga2, Acy1, Fahd2a, Col5a1, Atp5mf, Nf1, Smpd1, Cltrn, Smarcd3, Smap2, Slc4a3, Ndufv2, Ckm, Mrps16, Hhatl, Ankrd13c, Acot13, Slc38a2, Cog3, Dhrs11, Mef2a, Cav1,
Tff3, Rxrg, Phospho1, Ola1, Iqsec2, Alkbh3, Mfn2, Cycs, Phlda1, Lum, Wdr13, Mmp15, Timm17a, Lrp2, Wsb2, Mdh1, Ldha, Ywhah, Stau2, Sert1, Hand1, Casq1, Coq3, Dnajc15, Cs,
Dhrs7c, Tpm1, Akr7a3, Ptpn11, Rbpms2, Bola3, Pacsin2, Btbd1, Calm3, Bkgd, Crat, Hrc, Psme1, Lamb1, Bri3, Bckdhb, Ppfibp1, Tnni3, Rps17, Pdlim1, Smtn, Uqcrc2, Vdac2, Ndufa5, Ctbp1,
Nme2, Acaa2, Ndufb7, Ndufb5, Ccng1, Slain2, Fos, Arid2, Rpl32, Dnpep, Wipf3, Akt1, Mtus1, Lgals1, Itgb1bp2, Dyrk2, Mtx2, Hao2, Pla2g5, Myadm, Ak3, Mxd4, Khk, Sulf2, Ldhb,
Casq2, Ppp1r18, Mrps9, Ran, Atp5mc1, Tomm22, Park7

Gene set: Cobalt (II) Chloride-10 mg/kg in Saline-Rat-Heart-5d
